Gene set: Dmrt1 KO mouse GSE27261 sample 2740
Species: Mus musculus
Database: Enrichr library Gene Perturbations from GEO
Study: GSE27261
Set type: genes differentially expressed after knockdown, knockout, mutation or overexpression of the named gene
Resource: http://www.ncbi.nlm.nih.gov/geo/

Up-regulated or higher (200):
Fkbp3, S100a10, Chchd2, Rps16-ps2, Gapdh, Rpl36a, Hdac6, Fxyd6, Chchd10, Rpl10a, Uqcrh, Cst12, H2bc4, Tax1bp3, Ly6e, Rpl27, P4hb, Sin3b, Rpl17, Hoxd9, Rpl10, 1200015M12Rik, Tmem176b, Dstn, Rps27a,
Rpl28, Ndufb11, Rpl39, S100a11, Oaz1, Gm5526, Psmb4, Hadh, Rpl18a, Idh3g, Hsd3b1, Psme1, Nenf, Hsd17b10, Htra1, Rps23, Mmd2, Rbp1, Ecm1, Laptm4b, Akr1cl, AU020206, Serping1, Aard, Nme2,
Pgam1, Hbb-b1, Rpl14, Col6a1, Inha, Rps9, Rps8, Prdx1, Psat1, Rpl35, Rplp2, Rps10, Elovl5, Abracl, Romo1, C1qb, Vim, Amhr2, Gstm1, Sfxn3, Rpl3, Gsta4, Mgp, GM19831, Ssr3,
Rpl14-ps1, Pomp, Fth1, Aldh1a1, Bhmt, Rpl19, Gm14226, Rnh1, Rpl34, Lyz1, Rpl6, Ftl1, Rps27rt, Tle5, Rplp1, Txn1, Dbi, Gcsh, Lyz2, Acsbg1, Pcolce, Rps5, Cstb, B4galt1, Ctsd,
AU015836, Tuba1b, Hspa8, Nxf3, Gm10268, Pgrmc1, Wfdc18, Tmem184a, Prdx2, Rps21, Myl6, Rnaset2a, Alad, Cox6b1, Jak3, Gstm2, Lgals1, Rps12, Akr1a1, Slc25a4, Tyrobp, Eci2, Ephx1, Ppib, Slc25a5,
Selenop, Hmgn1, E430024C06RIK, Clu, Acaa2, Rpl11, Sparc, GM19586, Mrpl52, Uqcr11, Hsd3b6, Ssr2, Pttg1ip, Ino80, Eef1b2, Aldh1a7, Gpx1, Cst3, Pgd, Pdpn, Atp5mc3, Ifitm3, Rps18-ps6, Ppp1ca, Tmem114,
Rpl4, Hmgn2-ps1, Ndufa1, 6720475J19Rik, Snx17, Polr2l, Nedd8, Tmx2, Rpl23a, Akr1b1, Gstp1, Col4a2, Tuba1a, Gm10269, Ptgr1, Tmem86a, Ndfip1, Ttc13, Brk1, B2m, Ech1, Trf, A130040M12Rik, Tmbim6, Ifitm2,
Mdh2, Hars1, Idh1, Acat2, Cox6a1, Ldhb, Snrpe, Rpl27a, Uqcc5, Cd81, Gm10335, Psma7, Ndufv3, Defb19, Ap2m1, Myl9, Rps3a1, Hspe1, C3, Cstdc1, Rpl7a, Rpl31-ps17, Rbbp7, Tmsb4x, Rpl8

Down-regulated or lower (400):
1700001L05Rik 1700003E24Rik 1700003P14Rik 1700007J24Rik 1700008F19Rik 1700009N14Rik 1700012A03Rik 1700012D01Rik 1700013D24Rik 1700013G24Rik 1700016H13Rik 1700016P04Rik 1700017L05Rik 1700018F24Rik 1700018L02Rik 1700019A02Rik 1700019M22Rik 1700022A21Rik 1700029F12Rik 1700029H14Rik 1700029M03Rik 1700031F10Rik 1700034E13Rik 1700061F12Rik 1700065I16Rik
1700067P10Rik 1700097M23Rik 1700110K17Rik 1700113H08Rik 1700120K04Rik 1700129C05Rik 2610318N02Rik 2900092C05Rik 4921539E11Rik 4930403D09Rik 4930406D18Rik 4930440C22Rik 4930449C09Rik 4930503B20Rik 4930544G11Rik 4930549O18Rik 4930571K23Rik 4932414N04Rik 4933402J07Rik 4933406F09Rik 4933411K16Rik 9530057J20Rik Acot7 Acrv1 Acsbg2
Actg2 Actl9 Adad1 Adam18 Adam2 Adam3 Adam32 Adam5 Aif1 Ak7 Ak8 Akap3 Akap4 Aldoart2 Ankrd42 Ankrd61 Asb17 Asnsd1 Asrgl1 Atg9a Atp1a4 Atp8b3 AY702102 Banf2 Bbs5
BC048507 BC048671 BC051142 BC061194 BC100451 Best1 Cabs1 Cage1 Capstert Capza3 Catsper1 Catsperz Cby2 Ccdc136 Ccdc185 Ccdc192 Ccdc202 Ccdc38 Ccdc54 Ccdc70 Ccer1 Cdc34 Cdkn3 Cdrt4 Cenpv
Cep57 Cetn1 Cfap126 Cfap144 Cfap161 Cfap206 Cfap263 Cfap276 Cfap36 Cfap69 Cfap90 Cfap95 Cfap97d1 Chchd6 Chn2 Cimip1 Cimip2a Cimip4 Cirsr Clec2m Clgn Cmtm2a Cmtm2b Cox6b2 Coxfa4l3
Creb3l4 Crisp2 Csl Csnk1g2 Csnk2b Cst8 Cypt12 Cypt3 Dbil5 Ddi1 Ddx20 Ddx25 Dema1 Dis3l Dkkl1 Dmrtb1 Dnaaf1 Dnah7b Dnajb13 Dnajb7 Dnajc5b Dynlrb2 Dynlt2a3 Dynlt2b Dynlt5
Efcab3 Efhc1 Eid3 Enkur Eqtn Erich6 Exoc6 Fabp12 Fam221b Fam229b Fam243 Fam24b Fbp1 Fbxw10 Fhl4 Fhl5 Ftmt Fundc2b Galntl5 Gapdhs Garin1b Garin2 Garin3 Gk2 Gm128
Gm14632 Gm16405 Gm19723 Gm20747 Gm21283 Gm2897 Gm3373 Gm4787 Gm6812 Gm7444 Gsg1 Gstm5 Gstt4 Gtf2a1l Gtsf1 Gtsf1l Gykl1 H1f7 H1f9 H2AFB1 H2al1e H2bl1 Haspin Haus1 Hmgb4
Hmox2 Hoatz Hsbp1l1 Hsf5 Hspa1l Hspb9 Hyal5 Ift140 Ift70a2 Ift74 Iqcf1 Iqcf3 Iqcf5 Iqub Irgc Izumo3 Kcne3 Kif2b Klk1b8 Ldha Ldhal6b Ldhc Lelp1 Liat1 LOC100038947
LOC102638080 Lpcat2b Lrrc34 Lrrc37 Lrrc74a Lyar Lypd4 Lyzl1 Lyzl6 Mael Marchf11 Mdh1b Mea1 Med9os Meig1 Misfa Mlf1 Morn2 Morn5 Ms4a19 Myl10 Nlrp14 Nme5 Nme8 Noxred1
Nscme3l Nt5c1b Nudt18 Nudt4 Nup50l Oaz3 Odad4 Odf2 Odf4 Oscp1 P3r3urf Pabpc6 Pacrg Papolb Pdcl2 Pdilt Pfn4 Pgam2 Pigf Pgk2 Phactr1 Phf7 Phkg2 Pierce2 Pih1d2
Piwil1 Pkib Plaat5 Pmfbp1 Polr1has Ppp1r14bl Ppp1r2-ps7 Prkcq Prm1 Prm2 Proca1 Prps1l1 Prr30 Prss39 Prss52 Prss55 Prss58 Prss59 Ptchd3 Ptpmt1 Pttg1ip2 Pudp Qrich2 Rangrf Rasl2-9
Reep6 Rimbp3 Rnaseh2a Rnf133 Rnf139 Rnf151 Ropn1l Rsph1 Rsph3b Saxo4 Scp2d1 Septin12 Septin4 Sertad4b Sgf29 Slc16a7 Slc22a16 Slc2a5 Smco2 Smcp Smim23 Sofu1 Sord Spa17 Spaca1
Spag6 Spata1 Spata19 Spata21 Spata24 Spata33 Spata4 Spata46 Spata6 Spata6l Spata7 Spem1 Spink2 Spmip10 Spmip11 Spmip3 Spmip4 Spmip5 Spz1 Sqor Ssmem1 St6galnac2 Stard6 Stat4 Svip
Syce1 Tbc1d21 Tcfl5 Tcp10a Tcp10b Tcp11 Tdrg1 Tekt2 Tekt4 Tent5c Tesk1 Tex24 Tex29 Tex35 Tex48 Tex55 Tex56 Tmco2 Tmem190 Tmem225 Tmsb15a Tnp1 Tnp2 Tomm20l Trim36
Trp53tg5 Tsacc Tsnaxip1 Tssk1 Tssk2 Ttc29 Ttc39a Ttc39d Tulp2 Txndc2 Txndc8 Ube2d2b Ube2u Ubqln3 Ubr7 Ubxn6 Upf3a Usp2 Wdr64 Ybx3 Zbbx Zc3h11d Zfp821 Zmynd10 Znhit1
